# NR0B2

Organism: Homo sapiens
Source: CM4AI KOLF21J CRISPRi Gene Perturbation Atlas, Harmonizome

Up-regulated genes (173):
AADACL3, ADTRP, ALAS2, AMPD1, ANGPTL5, ANKRD33, APOBEC4, ASIC3, ASIC4, ATP6V0D2, BCL2A1, BCO1, BLNK, BRINP3, C13orf46, C6orf47, C9, CACNA1S, CALML6, CASQ1, CASQ2, CCDC13, CCDC17, CCR4, CDRT15L2,
CELA3B, CERK, CFAP206, CLCA4, CLEC4D, CLEC9A, CNDP1, COL20A1, COL9A2, CPHXL, CRH, CSPP1, CXCL6, CYP4Z1, DBH, DCK, DENR, DERPC, DUSP12, EDN2, ELAVL4, ERICH6B, ETV3L, FBXO39, FBXO44,
FCER2, FFAR4, FKBP1C, FNDC8, FOXS1, FZD1, GAA, GAD1, GARIN6, GJB4, GLYATL3, GNLY, GOLGA6B, GOLPH3, GPA33, GPR150, GPR20, GPX5, GRAMD4, GSTT2B, GYPB, H2AC1, HMSD, HNRNPH1, HTD2,
HTR2A, HYAL4, IGIP, INCENP, ITPKA, KATNB1, KAZN, KCNB1, KCNE1, KCNK3, KCNS2, KCNV1, KLLN, KRT15, KRT72, LGALSL, LOXL4, LRCOL1, LYZ, MAG, MIA, MILR1, MOB3B, MORC1, MPV17L2,
MRE11, MS4A5, MS4A8, NAPSA, NR5A1, NRROS, NYAP2, OCM2, OPRM1, OR2J3, OR52D1, PCDHGB2, PDCD1, PDIA2, PHGR1, PLAAT4, PMCH, PRR29, PSPN, PXT1, QRICH1, RAB3D, RAET1E, RGCC, RNF135,
ROPN1B, RRH, RTL5, RXFP2, SCARA5, SDSL, SEC14L3, SGCA, SIRPB2, SLC22A9, SLC30A6, SLC36A4, SLC6A12, SLC6A4, SLC7A4, SNX2, SPATS2, SPDEF, SPMIP10, SPNS3, SRL, STEAP3, STEAP4, SULT1E1, SUN3,
TARDBP, TBC1D3I, TBX15, TGM7, TIMD4, TLCD1, TMC2, TMEM138, TMEM176B, TMPRSS6, TNFSF10, TRIM77, TRPC5OS, TRPM2, TRPM5, UTS2, WDFY4, XCR1, ZNF280B, ZNF492, ZNF532, ZNF648, ZNF726
